# BRD-K11663430_-666_A375_6.0_h_10.0_um

Organism: Homo sapiens
Source: Harmonizome dataset LINCS L1000 CMAP Signatures of Differentially Expressed Genes for Small Molecules
Set type: small molecule perturbation
Association: gene-small molecule associations by differential expression of gene following small molecule perturbation
Measurement: gene expression by L1000 assay

Increased expression (72):
1060P11.3, ABAT, ADGRG6, AGTPBP1, ALDH1A2, ALOX5, ATP1B1, BACH2, BLCAP, CAMK2N1, CCND3, CCNG2, CD24, CD55, CIB1, CORO1A, CPD, CYB5R1, DDIT3, DGKA, DNAJB1, EDNRA, EFHD1, F2RL1, G6PD,
GLRX, HSPA1A, HSPH1, IGF2BP3, JPT1, LEF1, LYZ, MAP7, MAPRE2, MGP, MTUS1, MVP, NAMPT, NEBL, NIT1, OLFM4, P2RX5, PALLD, PAPSS2, PBXIP1, PEG10, RGS13, RNASET2, S100A11, S100P,
SAT1, SKAP2, SLC1A1, SLC38A1, SPINT2, SRPX, STK17A, TAX1BP1, TFPI, TLE1, TMEM176B, TNNT1, TSPAN13, TUBA1A, TUBA4A, TUBB2B, UBE2L6, UCP2, VAT1, WDTC1, YPEL5, ZNF586

Decreased expression (54):
ADH1B AKAP8 AP1S2 ATP13A3 BEX1 BIRC5 CCND1 CELF2 CRIM1 CST3 EIF4G1 EMP1 FGFR2 GBE1 GLDC HMGA2 HOXA10 HOXB7 ILF3 JADE2 KANK1 KDM5D KEAP1 KLK10 KRT6A
LOX LPL LRRC41 LY6E MAPK1IP1L MEPCE MFAP5 MICALL1 NRN1 OBSL1 PLOD2 PUF60 RAB11FIP2 RCN1 RGS1 RPL10 SLC16A1 SORBS2 SRSF7 SUV39H1 TARBP1 THBS1 TLCD3A TWIST1 TXLNA
TYMS UBE2G2 ZBED1 ZMYND11
